Gene set: CPC006 PC3 24H-BRD-A31107743-0.09
Species: Homo sapiens
Database: Enrichr library LINCS L1000 Chem Pert
Set type: genes differentially expressed after treatment with a drug or compound
Resource: https://clue.io/

Up-regulated or higher (16):
- ARID1A (AT-rich interaction domain 1A)
- ASRGL1 (asparaginase and isoaspartyl peptidase 1)
- BUB1 (BUB1 mitotic checkpoint serine/threonine kinase)
- C5 (complement C5)
- CDK10 (cyclin dependent kinase 10)
- CHEK1 (checkpoint kinase 1)
- COPS7A (COP9 signalosome subunit 7A)
- EZH1 (enhancer of zeste 1 polycomb repressive complex 2 subunit)
- FDFT1 (farnesyl-diphosphate farnesyltransferase 1)
- GDI2 (GDP dissociation inhibitor 2)
- KLHDC2 (kelch domain containing 2)
- MNAT1 (MNAT1 component of CDK activating kinase)
- PRX (periaxin)
- RETREG2 (reticulophagy regulator family member 2)
- SDHAF3 (succinate dehydrogenase complex assembly factor 3)
- XK (X-linked Kx blood group antigen, Kell and VPS13A binding protein)

Down-regulated or lower (13):
- HYOU1 (hypoxia up-regulated 1)
- DNPH1 (2'-deoxynucleoside 5'-phosphate N-hydrolase 1)
- KNG1 (kininogen 1)
- AURKA (aurora kinase A)
- FN1 (fibronectin 1)
- RMC1 (regulator of MON1-CCZ1)
- CACNA1I (calcium voltage-gated channel subunit alpha1 I)
- ESRRA (estrogen related receptor alpha)
- CDC16 (cell division cycle 16)
- L1CAM (L1 cell adhesion molecule)
- KNOP1 (lysine rich nucleolar protein 1)
- ASAP3 (ArfGAP with SH3 domain, ankyrin repeat and PH domain 3)
- ACOT7 (acyl-CoA thioesterase 7)
